# BAY-59-3074

Organism: Homo sapiens
Source: Enrichr library LINCS L1000 Chem Pert Consensus Sigs
Set type: genes differentially expressed after treatment with a drug or compound
Resource: https://maayanlab.cloud/sigcom-lincs/#/Download

Up-regulated or higher (246):
ABCC3, ADAM12, ADRB2, AHNAK, AIM2, AK4, AKAP12, AKR1B1, ALDH1A3, ALDH1L1, ALDH3B2, ANXA1, AOX1, APBB2, ARHGAP29, ARPC5, ASAP2, ATP1A2, ATP2B4, AZGP1, BAALC, BMP2, BNIP3, BST2, CA12,
CA2, CA9, CAMK2N1, CAMKK2, CANT1, CAPN2, CAPRIN2, CARD8, CAV2, CCDC86, CCK, CCND2, CD53, CDC25B, CDK14, CDK6, CDO1, CHI3L1, CHN1, CLDN15, CNN3, COPZ2, CP, CRIM1, CSAD,
CSTA, CTBP2, CTSK, CYB561, CYP27B1, CYP3A5, DAPK1, DEPP1, DNAJA3, DUSP5, EIF4A1, EIF5A, ELK3, ELL2, ELP1, ENTR1, F3, FABP7, FERMT2, FEZ1, FHL2, FOSL1, FOXD1, FOXG1, FPGS,
FST, FSTL1, G0S2, GAL, GALNT6, GATM, GBP1, GLIPR1, GNAQ, GNL3, GSAP, GSDME, GTF3A, HBD, HDAC9, HMGN1, HP1BP3, HTRA1, IFRD2, IL11RA, IL17RB, INSIG2, ITGA6, ITGB4, JTB,
KANK1, KCTD12, KIAA0753, KLF9, KLK10, KRT14, KRT16, KRT17, KRT7, LAMB3, LAMC2, LCN2, LDHA, LGALS3, LIMA1, LMO4, LOX, LPL, LRRC15, LTF, LYPD1, MCOLN1, MET, METTL1, MEX3D,
MID1, MLC1, MME, MMP9, MT1E, MT1H, MT1HL1, MT1M, MYBL1, NBPF10, NCAM1, NCF2, NDRG1, NDRG2, NELL2, NFIB, NOP56, NRCAM, NRN1, NUP62, OFD1, PAN2, PAX6, PCNA, PDGFC,
PEA15, PECR, PHF11, PIK3CA, PIK3R1, PILRB, PJA1, PLAU, PLK1, PLOD2, PLSCR3, PRDX2, PRKCA, PRPF19, PRRX2, PSAT1, PSD3, PTGES, PTN, PTPRZ1, PURA, PXMP2, RAB13, RAC2, RARRES2,
RBM26, RBP1, RCN1, RETREG1, RGS20, RHOC, RNF167, RPL10, RPN2, RSAD1, S100A2, S100A8, S100A9, SELL, SERPINB2, SERPINB5, SLC16A1, SLC16A2, SLC1A3, SLC39A14, SLC4A4, SLC7A1, SMAD1, SNAI2, SOD2,
SOX9, SPINK2, SPRR1B, SRC, SRSF1, ST6GALNAC5, STEAP1, STK10, STX1A, SYBU, TAGLN, TBC1D9, TCF4, TFPI2, TFRC, TIMP4, TLE1, TM4SF4, TMBIM6, TMEM230, TMEM45A, TNC, TNFSF4, TPM4, TRAF1,
TRIO, TSC22D1, TSPAN12, TTC3, UAP1, UBA6, UCHL1, UGCG, UGGT2, VEGFA, VOPP1, VPS37B, WDR45B, XAF1, ZBTB38, ZDHHC6, ZNF117, ZNF22, ZNF302, ZNF432, ZNF573

Down-regulated or lower (249):
A2M ACAA2 ACOT7 ACTA1 ADK AFF1 AGR2 ALCAM ALDH1A2 ANKS1A APOD APOLD1 AREG ARG2 ARID4B ATP6AP1 ATP6V0D1 ATP6V1D ATP8A1 BASP1 BCL2A1 BEX3 BSCL2 CAPN6 CCDC69
CCL21 CCNB1 CD320 CD55 CDH1 CEACAM1 CEACAM5 CELSR2 CETN2 CH25H CHST1 CIT CKS2 CLCA4 CLDN3 CLEC2B CLEC7A CLIC2 CLTB CLU COL4A5 COLEC12 COQ2 CPM CRABP1
CTSH CYP4B1 DCN DES DHCR24 DIO1 DLK1 DPYSL2 DUOX2 DUSP1 EAPP EDN3 EGR3 EMC7 ENPP2 EPCAM EPHX1 ERG28 EZR FABP1 FABP4 FABP6 FBLN1 FGL2 FOS
FOSB FOXF1 FUCA1 FXYD3 FYB1 GALC GASK1B GDE1 GLB1L2 GMPR2 GNAS GPER1 GREB1 GREM1 GSE1 GSTM3 GTF2B HMGB3 HMGCR HNRNPH2 HPGD HSD11B2 HSPA6 HSPA8 HSPB8
ICAM1 IDI1 IFIT1 IFT57 IGBP1 IL1R2 INSIG1 ISG15 ISG20 ITM2A JUP KCNJ15 KLF4 KRT13 KRT20 L1CAM LDB3 LEFTY1 LMO3 MAB21L2 MANSC1 MAP7 MB MBD2 MBP
MEX3C MITF MSMO1 MTMR1 MYB MYBPC1 MYH11 MYL6B NDN NDUFS3 NEBL NEDD9 NETO2 NEU1 NFASC NKX2-1 NNMT NR4A1 NRGN NSDHL ORC1 OTULINL OXA1L PCP4 PCSK6
PDCD4 PDE1A PDGFRL PEG3 PELI1 PELI2 PHTF2 PIK3CB PLCB4 PLEKHB1 PNMA1 PRAME PRKAR2B PROM1 PSMD10 PTCH1 PTGER4 PTTG1 QPRT RAB11FIP1 RASSF2 RBX1 REEP1 RGCC RNASE1
RNF19B RPS6KA1 RPS6KA5 RTN2 S100P SCD SCNN1A SCPEP1 SERPINA1 SESN1 SFRP1 SFTPA2 SFTPB SFTPC SFTPD SGK1 SIK1 SIRT1 SLA SLC16A6 SLC25A44 SLC26A3 SLC27A2 SLC2A3 SPAG6
SPIB SQLE SRD5A1 SRGN STAR STX18 SUPV3L1 SYNGR3 SYNM TAC1 TACC2 TBC1D8 TCF21 TCIM TESC TFAP2C TFF3 TFPI TJP2 TKT TLE4 TLR4 TMED3 TMEM176B TMEM41B
TNFRSF21 TNNC1 TNNT1 TPPP3 TPSAB1 TRIM8 TSPAN4 TSPAN8 TST TXNL1 TXNL4B UBE2A UCP2 USP6NL USP7 VAMP8 WFDC1 WIF1 WNK1 ZDHHC11 ZFAND6 ZG16 ZNF217 ZNF467
